LJP007 MCF7 24H-PHA-767491-3.33
Homo sapiens, Enrichr library LINCS L1000 Chem Pert

Set type: genes differentially expressed after treatment with a drug or compound
Resource: https://clue.io/

Up-regulated or higher (120):
- SLC6A8 (solute carrier family 6 member 8)
- CYP4B1 (cytochrome P450 family 4 subfamily B member 1)
- FOLR1 (folate receptor alpha)
- DDX21 (DExD-box helicase 21)
- THBS1 (thrombospondin 1)
- PPL (periplakin)
- FOSL1 (FOS like 1, AP-1 transcription factor subunit)
- TIMM22 (translocase of inner mitochondrial membrane 22)
- SOX9 (SRY-box transcription factor 9)
- LPP (LIM domain containing preferred translocation partner in lipoma)
- GPX1 (glutathione peroxidase 1)
- SCARB1 (scavenger receptor class B member 1)
- AREG (amphiregulin)
- ZNF91 (zinc finger protein 91)
- RGCC (regulator of cell cycle)
- MIR22HG (MIR22 host gene)
- PPIF (peptidylprolyl isomerase F)
- CXCL13 (C-X-C motif chemokine ligand 13)
- HLA-DQB1 (major histocompatibility complex, class II, DQ beta 1)
- ASCC3 (activating signal cointegrator 1 complex subunit 3)
- TNFRSF12A (TNF receptor superfamily member 12A)
- CKB (creatine kinase B)
- FASTKD5 (FASTK mitochondrial RNA regulator 5)
- CALD1 (caldesmon 1)
- FGFR3 (fibroblast growth factor receptor 3)
- STK26 (serine/threonine kinase 26)
- ETS1 (ETS proto-oncogene 1, transcription factor)
- FOXO1 (forkhead box O1)
- PLAU (plasminogen activator, urokinase)
- HMOX1 (heme oxygenase 1)
- GPR183 (G protein-coupled receptor 183)
- EPPK1 (epiplakin 1)
- GRN (granulin precursor)
- CCDC6 (coiled-coil domain containing 6)
- TFAP2B (transcription factor AP-2 beta)
- ACTN1 (actinin alpha 1)
- AKAP8L (A-kinase anchoring protein 8 like)
- MALT1 (MALT1 paracaspase)
- BHLHE40 (basic helix-loop-helix family member e40)
- RAI2 (retinoic acid induced 2)
- COL4A5 (collagen type IV alpha 5 chain)
- WT1 (WT1 transcription factor)
- IDS (iduronate 2-sulfatase)
- APPBP2 (amyloid beta precursor protein binding protein 2)
- CYB5A (cytochrome b5 type A)
- GBP2 (guanylate binding protein 2)
- F2RL1 (F2R like trypsin receptor 1)
- TOP1 (DNA topoisomerase I)
- TNNT1 (troponin T1, slow skeletal type)
- STK39 (serine/threonine kinase 39)
- LY6E (lymphocyte antigen 6 family member E)
- OLFML2A (olfactomedin like 2A)
- CHERP (calcium homeostasis endoplasmic reticulum protein)
- TBX3 (T-box transcription factor 3)
- ZDHHC11 (zDHHC palmitoyltransferase 11)
- ABAT (4-aminobutyrate aminotransferase)
- PHLDA2 (pleckstrin homology like domain family A member 2)
- HBEGF (heparin binding EGF like growth factor)
- PHLDA1 (pleckstrin homology like domain family A member 1)
- CD52 (CD52 molecule)
- SMNDC1 (survival motor neuron domain containing 1)
- SAP18 (Sin3A associated protein 18)
- MAN2B1 (mannosidase alpha class 2B member 1)
- TNFAIP2 (TNF alpha induced protein 2)
- RALGDS (ral guanine nucleotide dissociation stimulator)
- BMP2 (bone morphogenetic protein 2)
- IL32 (interleukin 32)
- MICAL2 (microtubule associated monooxygenase, calponin and LIM domain containing 2)
- CERS6 (ceramide synthase 6)
- ADO (2-aminoethanethiol dioxygenase)
- GSDME (gasdermin E)
- KRT17 (keratin 17)
- ALDH5A1 (aldehyde dehydrogenase 5 family member A1)
- AQP1 (aquaporin 1 (Colton blood group))
- MAFG (MAF bZIP transcription factor G)
- ALDOA (aldolase, fructose-bisphosphate A)
- CCL5 (C-C motif chemokine ligand 5)
- DDIT4 (DNA damage inducible transcript 4)
- DHCR24 (24-dehydrocholesterol reductase)
- CLGN (calmegin)
- MAGEA3 (MAGE family member A3)
- ZYX (zyxin)
- HLA-DQA1 (major histocompatibility complex, class II, DQ alpha 1)
- SLC30A1 (solute carrier family 30 member 1)
- CDC42EP3 (CDC42 effector protein 3)
- SDC4 (syndecan 4)
- CCN2 (cellular communication network factor 2)
- GGT1 (gamma-glutamyltransferase 1)
- ATP6AP1 (ATPase H+ transporting accessory protein 1)
- RRAD (RRAD, Ras related glycolysis inhibitor and calcium channel regulator)
- RAMP1 (receptor activity modifying protein 1)
- TTC3 (tetratricopeptide repeat domain 3)
- IFITM1 (interferon induced transmembrane protein 1)
- RNF11 (ring finger protein 11)
- FLNA (filamin A)
- LSR (lipolysis stimulated lipoprotein receptor)
- LUC7L3 (LUC7 like 3 pre-mRNA splicing factor)
- MAFB (MAF bZIP transcription factor B)
- GADD45A (growth arrest and DNA damage inducible alpha)
- SNN (stannin)
- TRIM2 (tripartite motif containing 2)
- MICALL1 (MICAL like 1)
- SNAI2 (snail family transcriptional repressor 2)
- BTG2 (BTG anti-proliferation factor 2)
- HEPH (hephaestin)
- DUSP6 (dual specificity phosphatase 6)
- PSAP (prosaposin)
- IL6ST (interleukin 6 cytokine family signal transducer)
- SESN1 (sestrin 1)
- ABHD4 (abhydrolase domain containing 4, N-acyl phospholipase B)
- CDKN1A (cyclin dependent kinase inhibitor 1A)
- LCP1 (lymphocyte cytosolic protein 1)
- NFKBIA (NFKB inhibitor alpha)
- RSL1D1 (ribosomal L1 domain containing 1)
- TPP1 (tripeptidyl peptidase 1)
- GFUS (GDP-L-fucose synthase)
- GDF15 (growth differentiation factor 15)
- KRT18 (keratin 18)
- BIN1 (bridging integrator 1)
- FHL2 (four and a half LIM domains 2)

Down-regulated or lower (114):
CA12 CDC20 DLC1 GRWD1 H2BC8 FABP7 BMERB1 STMN1 PAPSS2 CKAP4 HPGD C2CD5 HDGFL3 IGFBP4 AKR1C3 GALC ANKMY2 PSRC1 SLC75A1 CFH APOD GTF2A2 FGG IER3 CEMIP
FNDC3B PARP2 TRAPPC4 GATM GNE EMG1 CCNB2 PSMC6 CHL1 CSF2RB NRN1 IGHM HEY1 LAMP5 CXCL12 GTPBP8 USP1 BZW2 KYNU HSPA2 VOPP1 SORL1 RHOBTB3 FGA PDE8A
NDN ODC1 RNF13 JCHAIN KLHL7 ANXA1 SLC35A1 CENPU POLE2 LEPR DCPS SPDEF SLC35A5 CEBPA LTBP1 ZWILCH PLS1 H2AX NMI KRAS IVNS1ABP AKR1C2 ZNF292 HEBP1 SERINC3
ADGRG6 PIGB AKR1C1 MEGF9 NTS TRAK2 S100A7 CD38 EPHA4 HMGB2 TNFSF10 FGB CYB5R2 SERPINE2 TF ADH5 CCNA2 WASHC4 TSPAN13 SERPINA3 COPS7A RHOB FCGBP REXO2 TOP2A
SRI NEK7 ATF5 PDLIM1 VGLL4 S100A8 PLPP3 MET MBD4 ZHX2 PDE4B CDH19 STX7 CD58
